Organism: Homo sapiens
Source: Harmonizome dataset CM4AI KOLF21J CRISPRi Gene Perturbation Atlas
Set type: gene perturbation
Association: gene-gene perturbation associations by differential expression of gene A following perturbation of gene B
Measurement: gene expression by RNA-seq

Increased expression (337):
SPINK1 FBXL22 ARHGAP15 NUTM2D LTB TPTE2 REP15 FCMR SPI1 TULP2 NLRP10 CEBPA SLC26A7 KLF5 FLI1 MYCT1 CA1 SCARA5 TNFAIP3 ALX1 RTL9 TTC24 MMP19 SPMIP11 ODAD1
RIBC1 LBP SHCBP1L FXYD3 GPR22 IRX1 AMPD1 TRIM73 C11orf86 CD34 ASB12 RPLP1 PAX2 MUC6 HES7 SLC4A9 TBX15 ICAM5 SIRPB2 GSX2 UCP3 KCNJ8 PDE7B ANXA2R FAM221B
BIRC3 TMEM121 SETSIP STOML1 CLCF1 KIAA1755 MYO1A CYP4A22 VCX CPLX1 OR4D9 CDRT15 NWD2 S100A2 HAS1 GUCY2F C1orf146 HCST SLC28A2 TPH1 PSCA SOST CYSRT1 PFKFB1 MEIKIN
GAD2 SPMIP9 LDB3 OR2T8 SMLR1 LMNTD1 GCSAM ABCA9 OR7D2 TRPA1 PRG3 HAL TIMD4 RBM46 PNLIPRP2 SAPCD1 SPATS1 LOC114841035 DNAAF19 SPEGNB EXOC1L CPNE8-AS1 CSP2 C20orf204 IQCN
CFAP299 MEIOSIN EPOP COXFA4L3 ATP2B3 OVOL1 SIX2 TMPRSS11D PLEKHG7 TSHB LURAP1L HTR6 FGF21 VTN CDH5 BTN1A1 AKR1C3 SPINK4 SIX3 TSSK6 LOX C1QTNF9 ZIC4 PIK3CG IL15RA
IZUMO4 DNAI2 TBX20 USH1G P2RY6 ATP6V1B1 KLHL34 PLVAP PGAM4 VWC2L ZMYND10 QRFP CH25H SH2D1B LYPD5 KLHL41 NOG RGS11 DYDC1 CDH22 KCNK7 TMEM132E ZMYND12 NXF2B TRIM7
COL11A2 CABP7 NACA2 ENDOU CCDC158 C18orf63 RGSL1 EXTL1 HKDC1 CDH10 BAHCC1 FOXE3 IL1A TEKT5 TEX19 LIME1 LOC124900192 GTF2A1L WFDC8 RBM24 ITGB7 GRK7 PFN4 S100Z NOX3
PCP4 HOPX DHH CD177 SERPINB8 RIIAD1 DNAH8 PGM5 MSMP RNF222 FRMPD2 SHISA3 ADAM18 KCNK15 BCAS1 SLC28A1 ADRA1D IL27 RTN4RL1 ZPLD1 KCNA5 TMEM156 GSDMA LY6G6D LGALS14
CD86 KCNK9 TBC1D28 ADIRF OXER1 MT1M UBE2D2 IL18 KREMEN2 PCDH9 SPATA45 STX4 SUMO2 RPL15 CFAP410 ARID5B SPG11 CORO2A ADAMTS6 NDUFA1 SP140L TCEANC2 SRP19 ZNF141 PSME1
BNIP3 TBCCD1 RBM18 PARD6B PPA1 GAL3ST4 INHBE C17orf78 MYH11 GJA5 ADAM29 ERAS NDUFA10 BTBD18 MPPED1 RIPOR1 NBPF8 NGF SIRT2 CPHXL2 EXD1 C19orf85 VSTM5 ZNF230 RPAIN
EGF ZNF701 NDRG4 BCAP29 KIF3C HIF1AN RPL24 PPDPF LDLRAD4 TNFSF13 ADARB1 RPP38 TMEM147 TRMT10A STARD3NL LRPPRC WDR91 ZBTB48 MICOS10 PDHX SLC44A4 B4GALT7 ZNF492 RNASEH1 POLR3F
RASL11A NCAPH2 CRTAP CHPT1 HACE1 SLC3A2 ATP6V1G1 SERPIND1 SLC38A1 IGBP1 RTL8C MT1G UQCRH SCO2 ZBTB41 RPS19 COL5A3 HLA-DRA ACSM3 C19orf44 TTC39C PMFBP1 TRPV4 EXOG RPL5
MYCL LRAT TENM1 SOX4 MRPL57 DEPDC5 ATP5MC3 POP4 IRX2 PMM2 CCDC169 EHMT2 MCMBP MARK4 PTMA SYNE2 FTL ACTC1 MT1H BFAR DNAJB11 ZDHHC16 TMEM117 VTI1B RAB11A
RPS2 GAL TRIQK TRHDE TTLL5 ANKLE1 RHNO1 RPS10 RPL26 MB21D2 ADO RPS23

Decreased expression (130):
- UBE2QL1 (ubiquitin conjugating enzyme E2 QL1)
- BAIAP2L2 (BAR/IMD domain containing adaptor protein 2 like 2)
- TRIM69 (tripartite motif containing 69)
- SEC14L5 (SEC14 like lipid binding 5)
- CYP2A13 (cytochrome P450 family 2 subfamily A member 13)
- ADRA1A (adrenoceptor alpha 1A)
- BST1 (bone marrow stromal cell antigen 1)
- ZNF641 (zinc finger protein 641)
- ABCB8 (ATP binding cassette subfamily B member 8)
- SHISAL1 (shisa like 1)
- OR2A12 (olfactory receptor family 2 subfamily A member 12)
- MANEAL (mannosidase endo-alpha like)
- PIWIL2 (piwi like RNA-mediated gene silencing 2)
- DCLK3 (doublecortin like kinase 3)
- PMP22 (peripheral myelin protein 22)
- FRS3 (fibroblast growth factor receptor substrate 3)
- NECAB2 (N-terminal EF-hand calcium binding protein 2)
- SLC46A1 (solute carrier family 46 member 1)
- MOGAT3 (monoacylglycerol O-acyltransferase 3)
- FNDC7 (fibronectin type III domain containing 7)
- MYL5 (myosin light chain 5)
- RPH3A (rabphilin 3A)
- RASSF10 (Ras association domain family member 10)
- ECEL1 (endothelin converting enzyme like 1)
- C2CD2L (C2CD2 like)
- GFRA3 (GDNF family receptor alpha 3)
- OR2B6 (olfactory receptor family 2 subfamily B member 6)
- PPEF1 (protein phosphatase with EF-hand domain 1)
- CNGA4 (cyclic nucleotide gated channel subunit alpha 4)
- FYB2 (FYN binding protein 2)
- EFCAB12 (EF-hand calcium binding domain 12)
- TMOD4 (tropomodulin 4)
- FBXO15 (F-box protein 15)
- SLA (Src like adaptor)
- MEPE (matrix extracellular phosphoglycoprotein)
- CHCT1 (CHD1 helical C-terminal domain containing 1)
- ARHGDIG (Rho GDP dissociation inhibitor gamma)
- CATSPERQ (catsper channel auxiliary subunit theta)
- PSMB9 (proteasome 20S subunit beta 9)
- PSMB8 (proteasome 20S subunit beta 8)
- CTSK (cathepsin K)
- MLF2 (myeloid leukemia factor 2)
- KLHDC8B (kelch domain containing 8B)
- NFATC1 (nuclear factor of activated T cells 1)
- TACR1 (tachykinin receptor 1)
- CHST8 (carbohydrate sulfotransferase 8)
- ZNF512 (zinc finger protein 512)
- CUX2 (cut like homeobox 2)
- UBE2G2 (ubiquitin conjugating enzyme E2 G2)
- BCAT1 (branched chain amino acid transaminase 1)
- CHSY1 (chondroitin sulfate synthase 1)
- RAB1A (RAB1A, member RAS oncogene family)
- GLCE (glucuronic acid epimerase)
- NDC80 (NDC80 kinetochore complex component)
- ERCC8 (ERCC excision repair 8, CSA ubiquitin ligase complex subunit)
- JAKMIP2 (janus kinase and microtubule interacting protein 2)
- ROR1 (ROR family WNT receptor 1)
- HSD17B4 (hydroxysteroid 17-beta dehydrogenase 4)
- CHMP4B (charged multivesicular body protein 4B)
- WDR12 (WD repeat domain 12)
- NFE2L1 (NFE2 like bZIP transcription factor 1)
- HSD17B8 (hydroxysteroid 17-beta dehydrogenase 8)
- AKR1D1 (aldo-keto reductase family 1 member D1)
- PATL2 (PAT1 homolog 2)
- NAT1 (N-acetyltransferase 1)
- SGTB (small glutamine rich tetratricopeptide repeat co-chaperone beta)
- CUBN (cubilin)
- ZNF222 (zinc finger protein 222)
- FXYD1 (FXYD domain containing ion transport regulator 1)
- TIPIN (TIMELESS interacting protein)
- TRABD2B (TraB domain containing 2B)
- NUTM2E (NUT family member 2E)
- KIFC3 (kinesin family member C3)
- MAF (MAF bZIP transcription factor)
- MAGI3 (membrane associated guanylate kinase, WW and PDZ domain containing 3)
- TEF (TEF transcription factor, PAR bZIP family member)
- PDXK (pyridoxal kinase)
- C1orf54 (chromosome 1 open reading frame 54)
- TRAM1 (translocation associated membrane protein 1)
- AOC2 (amine oxidase copper containing 2)
- TTI2 (TELO2 interacting protein 2)
- NPAS2 (neuronal PAS domain protein 2)
- DIO1 (iodothyronine deiodinase 1)
- TESK1 (testis associated actin remodelling kinase 1)
- FN3K (fructosamine 3 kinase)
- NBPF1 (NBPF member 1)
- MYH2 (myosin heavy chain 2)
- USP2 (ubiquitin specific peptidase 2)
- CPN1 (carboxypeptidase N subunit 1)
- ZNF232 (zinc finger protein 232)
- NPIPB4 (nuclear pore complex interacting protein family member B4)
- PP2D1 (protein phosphatase 2C like domain containing 1)
- GOLGA3 (golgin A3)
- TMEM59L (transmembrane protein 59 like)
- GLB1L3 (galactosidase beta 1 like 3)
- ATG14 (autophagy related 14)
- CCDC59 (coiled-coil domain containing 59)
- RASSF3 (Ras association domain family member 3)
- NGRN (neugrin, neurite outgrowth associated)
- SRRT (serrate, RNA effector molecule)
- SDC3 (syndecan 3)
- CTTNBP2NL (CTTNBP2 N-terminal like)
- IPO4 (importin 4)
- FMO5 (flavin containing dimethylaniline monoxygenase 5)
- ARHGAP8 (Rho GTPase activating protein 8)
- PIAS3 (protein inhibitor of activated STAT 3)
- MFSD2B (MFSD2 lysolipid transporter B, sphingolipid)
- FBXO33 (F-box protein 33)
- RBMX2 (RNA binding motif protein X-linked 2)
- YPEL3 (yippee like 3)
- TVP23B (trans-golgi network vesicle protein 23 homolog B)
- ENTREP3 (endosomal transmembrane epsin interactor 3)
- AKAP8 (A-kinase anchoring protein 8)
- MARCHF1 (membrane associated ring-CH-type finger 1)
- SHQ1 (SHQ1, H/ACA ribonucleoprotein assembly factor)
- LRRC8D (leucine rich repeat containing 8 VRAC subunit D)
- PTRH2 (peptidyl-tRNA hydrolase 2)
- SYF2 (SYF2 pre-mRNA splicing factor)
- ERCC6 (ERCC excision repair 6, chromatin remodeling factor)
- MAP2K5-DT (MAP2K5 divergent transcript)
- ACADS (acyl-CoA dehydrogenase short chain)
- RPUSD4 (RNA pseudouridine synthase D4)
- ACOT2 (acyl-CoA thioesterase 2)
- PGBD5 (piggyBac transposable element derived 5)
- NXPH2 (neurexophilin 2)
- ALCAM (activated leukocyte cell adhesion molecule)
- PKP4 (plakophilin 4)
- TWF2 (twinfilin actin binding protein 2)
- EDC4 (enhancer of mRNA decapping 4)
- ACSM6 (acyl-CoA synthetase medium chain family member 6)

Gene set: TCAP
titin-cap. Sarcomere assembly is regulated by the muscle protein titin. Titin is a giant elastic protein with kinase activity that extends half the length of a sarcomere. It serves as a scaffold to which myofibrils and other muscle related proteins are attached. This gene encodes a protein found in striated and cardiac muscle that binds to the titin Z1-Z2 domains and is a substrate of titin kinase, interactions thought to be critical to sarcomere assembly. Mutations in this gene are associated with limb-girdle muscular dystrophy type 2G. [provided by RefSeq, Jul 2008] (NCBI Entrez Gene Database, 8557)
